# CPC019 MCF7 6H-BRD-K17953061-10.0

Organism: Homo sapiens
Source: Enrichr library LINCS L1000 Chem Pert
Set type: genes differentially expressed after treatment with a drug or compound
Resource: https://clue.io/

Up-regulated or higher (93):
- ADAM17 (ADAM metallopeptidase domain 17)
- ADCY9 (adenylate cyclase 9)
- ADCYAP1 (adenylate cyclase activating polypeptide 1)
- AGRN (agrin)
- AHCYL2 (adenosylhomocysteinase like 2)
- ALDH3A2 (aldehyde dehydrogenase 3 family member A2)
- ALG12 (ALG12 alpha-1,6-mannosyltransferase)
- ALOX5AP (arachidonate 5-lipoxygenase activating protein)
- ANGEL2 (angel homolog 2)
- ANGPT2 (angiopoietin 2)
- ANK2 (ankyrin 2)
- APMAP (adipocyte plasma membrane associated protein)
- ATG3 (autophagy related 3)
- ATP6V0A1 (ATPase H+ transporting V0 subunit a1)
- AURKA (aurora kinase A)
- BBIP1 (BBSome interacting protein 1)
- BCKDHB (branched chain keto acid dehydrogenase E1 subunit beta)
- BRD3OS (BRD3 opposite strand)
- BTG1 (BTG anti-proliferation factor 1)
- CFH (complement factor H)
- CLU (clusterin)
- COPS8 (COP9 signalosome subunit 8)
- COPZ1 (coat protein complex I subunit zeta 1)
- CXCR5 (C-X-C motif chemokine receptor 5)
- DICER1 (dicer 1, ribonuclease III)
- DNPH1 (2'-deoxynucleoside 5'-phosphate N-hydrolase 1)
- DPM2 (dolichyl-phosphate mannosyltransferase subunit 2, regulatory)
- DPY19L2P2 (DPY19L2 pseudogene 2)
- DTX2 (deltex E3 ubiquitin ligase 2)
- F3 (coagulation factor III, tissue factor)
- FGFR4 (fibroblast growth factor receptor 4)
- GART (phosphoribosylglycinamide formyltransferase, phosphoribosylglycinamide synthetase, phosphoribosylaminoimidazole synthetase)
- HACL2 (2-hydroxyacyl-CoA lyase 2)
- HTR3A (5-hydroxytryptamine receptor 3A)
- HTR5A (5-hydroxytryptamine receptor 5A)
- HUNK (hormonally up-regulated Neu-associated kinase)
- HUS1 (HUS1 checkpoint clamp component)
- ID3 (inhibitor of DNA binding 3)
- ID4 (inhibitor of DNA binding 4)
- IDH3A (isocitrate dehydrogenase (NAD(+)) 3 catalytic subunit alpha)
- IDH3G (isocitrate dehydrogenase (NAD(+)) 3 non-catalytic subunit gamma)
- IER3IP1 (immediate early response 3 interacting protein 1)
- IGF2R (insulin like growth factor 2 receptor)
- IGFALS (insulin like growth factor binding protein acid labile subunit)
- IL16 (interleukin 16)
- INF2 (inverted formin 2)
- IPPK (inositol-pentakisphosphate 2-kinase)
- IQCH (IQ motif containing H)
- ITGA2B (integrin subunit alpha 2b)
- ITPR1 (inositol 1,4,5-trisphosphate receptor type 1)
- KIF22 (kinesin family member 22)
- KLHL27 (kelch like family member 27)
- KLK13 (kallikrein related peptidase 13)
- KNOP1 (lysine rich nucleolar protein 1)
- LEPR (leptin receptor)
- LOX (lysyl oxidase)
- MIA2 (MIA SH3 domain ER export factor 2)
- MTCL1 (microtubule crosslinking factor 1)
- NPAS2 (neuronal PAS domain protein 2)
- NPHP1 (nephrocystin 1)
- NPHP4 (nephrocystin 4)
- NPRL3 (NPR3 like, GATOR1 complex subunit)
- NR4A3 (nuclear receptor subfamily 4 group A member 3)
- NRXN2 (neurexin 2)
- NTRK2 (neurotrophic receptor tyrosine kinase 2)
- OGT (O-linked N-acetylglucosamine (GlcNAc) transferase)
- P2RY2 (purinergic receptor P2Y2)
- PHC1 (polyhomeotic homolog 1)
- PLA2G2E (phospholipase A2 group IIE)
- PLIN3 (perilipin 3)
- PNLIPRP2 (pancreatic lipase related protein 2 (gene/pseudogene))
- PPFIA1 (PPFI scaffold protein A1)
- PPID (peptidylprolyl isomerase D)
- PPP2R5D (protein phosphatase 2 regulatory subunit B'delta)
- PRPF18 (pre-mRNA processing factor 18)
- PRPSAP2 (phosphoribosyl pyrophosphate synthetase associated protein 2)
- PTPN13 (protein tyrosine phosphatase non-receptor type 13)
- RENBP (renin binding protein)
- RGS9 (regulator of G protein signaling 9)
- SHTN1 (shootin 1)
- SRCAP (Snf2 related CREBBP activator protein)
- TAF5 (TATA-box binding protein associated factor 5)
- TBC1D1 (TBC1 domain family member 1)
- TCF3 (transcription factor 3)
- TM4SF1 (transmembrane 4 L six family member 1)
- TP53AIP1 (tumor protein p53 regulated apoptosis inducing protein 1)
- WSB1 (WD repeat and SOCS box containing 1)
- XK (X-linked Kx blood group antigen, Kell and VPS13A binding protein)
- YRDC (yrdC N6-threonylcarbamoyltransferase domain containing)
- ZFAND5 (zinc finger AN1-type containing 5)
- ZNF10 (zinc finger protein 10)
- ZNF821 (zinc finger protein 821)
- ZNF83 (zinc finger protein 83)

Down-regulated or lower (166):
INAVA, ATP5F1C, HDGFL3, ANXA5, CYP4A11, CD4, FFAR3, ACVR2B, PLAAT1, VAV3, SYNGR3, ABCF1, BMAL2, ZNF586, TSPOAP1, AKR1B1, CALM1, CREB3L1, CGGBP1, ATP6AP2, DNAJA3, CDC25B, DAP, EED, ACVRL1,
ELK4, JMJD6, C3, ASB1, ANKRD10, KLF3-AS1, HERC6, ERAP1, MMP2, APRT, ATP8B4, BAZ1B, ADORA1, CHD3, HLA-B, NUSAP1, PHGDH, ALDOC, CASP10, CTF1, ARID5B, FLNB, APOE, EGFR, AIF1,
AQP3, HLTF, FOXC2, ARL4D, MELK, DAXX, HEMK1, APOB, EDNRB, CCN2, GTF2E2, HSPH1, ARHGEF15, AFM, ASMT, RPN1, TWF2, XPO7, AKAP13, ARHGAP25, ARHGAP32, RFC2, DDB2, CCND3, CD6,
MNAT1, GZMB, CSNK2A1, ABCD2, ADH5, TNFRSF4, AIPL1, GLUD2, AGRP, DPYSL3, AQP4, HLF, ARFRP1, ANGPTL2, TMCO1, ATG9A, BBS9, ARG2, ASIC2, PAXBP1, ARL6IP4, BTG3, GJB1, TRMT5, B4GALT1,
C6orf62, BACH1, STAT3, KLHL21, CTRL, CAMK1G, GATA3, ATP2C1, IGHM, DSN1, ARID3B, SLC19A4P, CALCA, HAND2, HROB, HNRNPDL, PYCR1, DSP, IDE, CBFB, LIPA, DDX4, ARHGAP44, CD3G, CARMIL1,
HEG1, AURKA, GOSR1, ABCA1, ASMTL-AS1, APOO, USP14, PPIL2, C2orf42, CENPM, GNA12, B3GNT1, ATPAF2, BNIP3L, HIF1AN, XPNPEP1, AOC4P, GPX7, PTPN6, BASP1, SOX11, PLSCR3, KIF14, AICDA, COL9A2,
PSMD2, HADHB, PCM1, FOXO1, TMEM97, FUCA1, SMNDC1, CHI3L1, ABLIM1, SPAG7, COPS7A, IPO13, ANXA4, RAB3GAP1, ICAM3, CCNA1
